Organism: Homo sapiens
Source: CM4AI KOLF21J CRISPRi Gene Perturbation Atlas, Harmonizome

Up-regulated genes (210):
FATE1, FAM153A, MOCS3, SPMIP9, ZNF436, LAMA2, LY9, LRRC15, TTC9B, NGFR, TAOK3, SLC12A3, PCDHGA5, KISS1, PCK1, CACNG1, GLI3, AGR2, SVIL, WNT9B, KIF11, SESN3, GLRA3, SSTR3, SMLR1,
FAM180A, SPMIP5, FOXP2, ALDH8A1, ARL4A, CORO6, RPS24, C9orf152, GAL3ST2, MS4A4E, CACNA1C, NUDT15, GBP4, SLC10A6, NAT16, ASPA, TSGA10IP, KCNV1, TEX26, CD163, NCF1, PBDC1, MAP1LC3C, LOC124906892, ACOX2,
KLK2, U2AF1, B4GALNT1, IER5L, ST3GAL1, RPS17, SPINK4, HORMAD1, DQX1, KLLN, SLC22A6, ZEB2, CSHL1, PLET1, DDC, UCN, PHOX2A, SLC51B, CCL18, NR0B1, FYB1, ITGAM, LY6L, DHRS2, EVI2A,
PHYHIPL, CRHBP, ERICH3, FMNL2, TBX10, MYL7, MPPED2, TBX3, DUXB, DNAAF19, CHRNG, ABCB10, TRPM8, KIN, HAL, FABP9, GREM1, CLCC1, CYP2W1, C12orf60, OR56A1, LTK, RMDN1, EEF1B2, OTP,
RPL27, CAPSL, SF1, ZPBP, HRCT1, TNR, CRH, HHLA2, BCL2L15, HES2, HMGN5, ZNF843, ZNF620, DEFB134, RGS4, NOTCH2NLR, NIBAN3, ALOXE3, GALNT3, RGSL1, RTL5, SLC25A45, HTR3C, DRGX, ABCG2,
PHOSPHO1, OR52N4, SPATA31A3, DNAJA1, DYDC1, SCML1, MAGIX, LOC124901449, SIPA1L3, PRG4, DRC5, CALML5, PLEK2, KLK7, SLC5A7, GLT6D1, GC, CD6, TMEM235, KIFAP3, TMPRSS3, RCC2, SOWAHD, GPR35, FNDC3B,
PXT1, GCNA, GPN3, CLEC6A, PMCH, PKM, ZBED6, IL12RB2, CRIP1, TMPRSS4, MLC1, PRRT4, ARMC12, LYL1, CKMT2, SRMS, SPDYE2B, ARSI, LOC124903317, ZIC4, FARP1, CXCR2, ADGRG3, GPRC5D, PRDM16,
ADAM2, TMEM275, TMEM132C, BYSL, DNAJB13, ZDHHC15, ABCA8, PARP6, RPS23, H3-5, CST11, ATOH8, LTBP2, CD200R1, RIPPLY2, PRTN3, F13B, ZNF648, PSG3, AADACL3, C20orf144, HTR1B, WFDC13, PORCN, LAMB3,
NPBWR1, ACYP2, KHDC3L, ANKRD22, STMN1, HYLS1, DAPL1, CACNG3, CALN1, CLDN9

Silenced gene: VCY1B
